BRD-A19500257_geldanamycin_LNCAP_24_h_0.12_um
Homo sapiens, Harmonizome dataset LINCS L1000 CMAP Signatures of Differentially Expressed Genes for Small Molecules

Set type: small molecule perturbation
Association: gene-small molecule associations by differential expression of gene following small molecule perturbation
Measurement: gene expression by L1000 assay

Increased expression (41):
- NRIP1 (nuclear receptor interacting protein 1)
- HSPA1A (heat shock protein family A (Hsp70) member 1A)
- IDS (iduronate 2-sulfatase)
- BCAM (basal cell adhesion molecule (Lutheran blood group))
- ABCC4 (ATP binding cassette subfamily C member 4 (PEL blood group))
- EPHB2 (EPH receptor B2)
- TPM2 (tropomyosin 2)
- TM4SF1 (transmembrane 4 L six family member 1)
- TOX3 (TOX high mobility group box family member 3)
- HSPB1 (heat shock protein family B (small) member 1)
- SELENBP1 (selenium binding protein 1)
- DPYSL3 (dihydropyrimidinase like 3)
- SESN1 (sestrin 1)
- GATA6 (GATA binding protein 6)
- LAPTM4B (lysosomal protein transmembrane 4 beta)
- RBP1 (retinol binding protein 1)
- WT1 (WT1 transcription factor)
- YPEL5 (yippee like 5)
- IGFBP7 (insulin like growth factor binding protein 7)
- LAMP3 (lysosome associated membrane protein 3)
- 1060P11.3
- MYL9 (myosin light chain 9)
- ITGAV (integrin subunit alpha V)
- REEP1 (receptor accessory protein 1)
- XIST (X inactive specific transcript)
- RASSF2 (Ras association domain family member 2)
- SERPINB6 (serpin family B member 6)
- CACNA2D2 (calcium voltage-gated channel auxiliary subunit alpha2delta 2)
- FOLR1 (folate receptor alpha)
- ADGRE5 (adhesion G protein-coupled receptor E5)
- TOX (thymocyte selection associated high mobility group box)
- EFNB2 (ephrin B2)
- BTG2 (BTG anti-proliferation factor 2)
- LTBP2 (latent transforming growth factor beta binding protein 2)
- RPL31 (ribosomal protein L31)
- CD99 (CD99 molecule (Xg blood group))
- EGFL6 (EGF like domain multiple 6)
- TSC22D1 (TSC22 domain family member 1)
- CDKN1A (cyclin dependent kinase inhibitor 1A)
- TPST2 (tyrosylprotein sulfotransferase 2)
- MICAL2 (microtubule associated monooxygenase, calponin and LIM domain containing 2)

Decreased expression (100):
- ACAT2 (acetyl-CoA acetyltransferase 2)
- ACSL1 (acyl-CoA synthetase long chain family member 1)
- ASF1B (anti-silencing function 1B histone chaperone)
- ASPM (assembly factor for spindle microtubules)
- ATAD2 (ATPase family AAA domain containing 2)
- AURKB (aurora kinase B)
- BIRC5 (baculoviral IAP repeat containing 5)
- BUB1 (BUB1 mitotic checkpoint serine/threonine kinase)
- CA12 (carbonic anhydrase 12)
- CCNA2 (cyclin A2)
- CCNB2 (cyclin B2)
- CDC20 (cell division cycle 20)
- CDC45 (cell division cycle 45)
- CDC6 (cell division cycle 6)
- CDCA4 (cell division cycle associated 4)
- CDK1 (cyclin dependent kinase 1)
- CDKN3 (cyclin dependent kinase inhibitor 3)
- CENPA (centromere protein A)
- CENPE (centromere protein E)
- CENPF (centromere protein F)
- CENPU (centromere protein U)
- CEP55 (centrosomal protein 55)
- CHEK2 (checkpoint kinase 2)
- CHPT1 (choline phosphotransferase 1)
- CKAP4 (cytoskeleton associated protein 4)
- CKS1B (CDC28 protein kinase regulatory subunit 1B)
- DHRS2 (dehydrogenase/reductase 2)
- DLGAP5 (DLG associated protein 5)
- DSCC1 (DNA replication and sister chromatid cohesion 1)
- DTL (denticleless E3 ubiquitin protein ligase adapter)
- EIF1AY (eukaryotic translation initiation factor 1A Y-linked)
- FANCI (FA complementation group I)
- FEN1 (flap structure-specific endonuclease 1)
- FOXM1 (forkhead box M1)
- GABRP (gamma-aminobutyric acid type A receptor subunit pi)
- GINS1 (GINS complex subunit 1)
- GINS2 (GINS complex subunit 2)
- GPM6B (glycoprotein M6B)
- H1-10 (H1.10 linker histone)
- H2AX (H2A.X variant histone)
- HMGB1 (high mobility group box 1)
- HMGB2 (high mobility group box 2)
- HMMR (hyaluronan mediated motility receptor)
- IGF1R (insulin like growth factor 1 receptor)
- IGL (immunoglobulin lambda locus)
- INPP4B (inositol polyphosphate-4-phosphatase type II B)
- KDM5D (lysine demethylase 5D)
- KIF11 (kinesin family member 11)
- KIF15 (kinesin family member 15)
- KIF20A (kinesin family member 20A)
- KRT15 (keratin 15)
- KRT23 (keratin 23)
- KRT5 (keratin 5)
- LBR (lamin B receptor)
- LTF (lactotransferrin)
- MAD2L1 (mitotic arrest deficient 2 like 1)
- MAL (mal, T cell differentiation protein (MAL blood group))
- MCM10 (minichromosome maintenance 10 replication initiation factor)
- MCM2 (minichromosome maintenance complex component 2)
- MCM4 (minichromosome maintenance complex component 4)
- MCM5 (minichromosome maintenance complex component 5)
- MCM6 (minichromosome maintenance complex component 6)
- MCM7 (minichromosome maintenance complex component 7)
- MKI67 (marker of proliferation Ki-67)
- MMD (monocyte to macrophage differentiation associated)
- MYBL2 (MYB proto-oncogene like 2)
- NCAM1 (neural cell adhesion molecule 1)
- NCAPG (non-SMC condensin I complex subunit G)
- NEK2 (NIMA related kinase 2)
- NEMP1 (nuclear envelope integral membrane protein 1)
- NUSAP1 (nucleolar and spindle associated protein 1)
- OIP5 (Opa interacting protein 5)
- PCDH9 (protocadherin 9)
- PCLAF (PCNA clamp associated factor)
- PCNA (proliferating cell nuclear antigen)
- PLK1 (polo like kinase 1)
- PLPP3 (phospholipid phosphatase 3)
- PRC1 (protein regulator of cytokinesis 1)
- PRIM1 (DNA primase subunit 1)
- RACGAP1 (Rac GTPase activating protein 1)
- RFC2 (replication factor C subunit 2)
- RFC3 (replication factor C subunit 3)
- RRM2 (ribonucleotide reductase regulatory subunit M2)
- SCGB2A2 (secretoglobin family 2A member 2)
- SERPINB2 (serpin family B member 2)
- SFRP1 (secreted frizzled related protein 1)
- SMC2 (structural maintenance of chromosomes 2)
- SMC4 (structural maintenance of chromosomes 4)
- STMN1 (stathmin 1)
- TBC1D31 (TBC1 domain family member 31)
- TK1 (thymidine kinase 1)
- TLE1 (TLE family member 1, transcriptional corepressor)
- TMPO (thymopoietin)
- TOP2A (DNA topoisomerase II alpha)
- TPD52L1 (TPD52 like 1)
- TPX2 (TPX2 microtubule nucleation factor)
- UBE2C (ubiquitin conjugating enzyme E2 C)
- UBE2S (ubiquitin conjugating enzyme E2 S)
- YKT6 (YKT6 vesicular SNARE protein)
- ZWINT (ZW10 interacting kinetochore protein)
